Organism: Homo sapiens
Source: Enrichr library LINCS L1000 Chem Pert
Set type: genes differentially expressed after treatment with a drug or compound
Resource: https://clue.io/

Up-regulated or higher (123):
- EI24 (EI24 autophagy associated transmembrane protein)
- PDLIM4 (PDZ and LIM domain 4)
- TALDO1 (transaldolase 1)
- HACL2 (2-hydroxyacyl-CoA lyase 2)
- RPA1 (replication protein A1)
- IFT81 (intraflagellar transport 81)
- PTPRF (protein tyrosine phosphatase receptor type F)
- XK (X-linked Kx blood group antigen, Kell and VPS13A binding protein)
- CLEC4A (C-type lectin domain family 4 member A)
- TM9SF1 (transmembrane 9 superfamily member 1)
- FBXO24 (F-box protein 24)
- HUS1 (HUS1 checkpoint clamp component)
- KAZN (kazrin, periplakin interacting protein)
- POU4F2 (POU class 4 homeobox 2)
- NOTCH1 (notch receptor 1)
- RREB1 (ras responsive element binding protein 1)
- P2RY13 (purinergic receptor P2Y13)
- KIAA0509
- PRKCI (protein kinase C iota)
- RPS6KB1 (ribosomal protein S6 kinase B1)
- ASB4 (ankyrin repeat and SOCS box containing 4)
- PGAM1 (phosphoglycerate mutase 1)
- ALOX5AP (arachidonate 5-lipoxygenase activating protein)
- BCKDHB (branched chain keto acid dehydrogenase E1 subunit beta)
- ITGA2 (integrin subunit alpha 2)
- GJB3 (gap junction protein beta 3)
- WSB2 (WD repeat and SOCS box containing 2)
- DEFB1 (defensin beta 1)
- IFT74 (intraflagellar transport 74)
- REEP4 (receptor accessory protein 4)
- PTMA (prothymosin alpha)
- MSX1 (msh homeobox 1)
- PRPF18 (pre-mRNA processing factor 18)
- CEP104 (centrosomal protein 104)
- IL12A (interleukin 12A)
- CDK10 (cyclin dependent kinase 10)
- CYP1A2 (cytochrome P450 family 1 subfamily A member 2)
- RAD50 (RAD50 double strand break repair protein)
- NFKBIA (NFKB inhibitor alpha)
- HNF4A (hepatocyte nuclear factor 4 alpha)
- PKLR (pyruvate kinase L/R)
- ZNF407 (zinc finger protein 407)
- GTF2E2 (general transcription factor IIE subunit 2)
- ARID4B (AT-rich interaction domain 4B)
- ATP6V0A1 (ATPase H+ transporting V0 subunit a1)
- PBX1 (PBX homeobox 1)
- ECEL1 (endothelin converting enzyme like 1)
- RABEPK (Rab9 effector protein with kelch motifs)
- ARHGAP19 (Rho GTPase activating protein 19)
- KRT31 (keratin 31)
- SOS2 (SOS Ras/Rho guanine nucleotide exchange factor 2)
- PPP1R14B (protein phosphatase 1 regulatory inhibitor subunit 14B)
- AHCYL2 (adenosylhomocysteinase like 2)
- TFPI (tissue factor pathway inhibitor)
- OGFRL1 (opioid growth factor receptor like 1)
- LAMP2 (lysosome associated membrane protein 2)
- DLD (dihydrolipoamide dehydrogenase)
- TRIB3 (tribbles pseudokinase 3)
- KDM4A (lysine demethylase 4A)
- CEP76 (centrosomal protein 76)
- IFT22 (intraflagellar transport 22)
- EGLN1 (egl-9 family hypoxia inducible factor 1)
- FOXM1 (forkhead box M1)
- MOG (myelin oligodendrocyte glycoprotein)
- JMJD7 (jumonji domain containing 7)
- KDM3A (lysine demethylase 3A)
- FGFR3 (fibroblast growth factor receptor 3)
- HBB (hemoglobin subunit beta)
- SIGLEC8 (sialic acid binding Ig like lectin 8)
- NPRL3 (NPR3 like, GATOR1 complex subunit)
- TDRD3 (tudor domain containing 3)
- NQO2 (N-ribosyldihydronicotinamide:quinone dehydrogenase 2)
- MPP3 (MAGUK p55 scaffold protein 3)
- ANGEL2 (angel homolog 2)
- TBC1D1 (TBC1 domain family member 1)
- TJAP1 (tight junction associated protein 1)
- OR10J1 (olfactory receptor family 10 subfamily J member 1)
- CAST (calpastatin)
- TCF12 (transcription factor 12)
- GAPDH (glyceraldehyde-3-phosphate dehydrogenase)
- KIF5C (kinesin family member 5C)
- ALG6 (ALG6 alpha-1,3-glucosyltransferase)
- PMEPA1 (prostate transmembrane protein, androgen induced 1)
- RPL18 (ribosomal protein L18)
- ITPR1 (inositol 1,4,5-trisphosphate receptor type 1)
- POU3F2 (POU class 3 homeobox 2)
- ZKSCAN4 (zinc finger with KRAB and SCAN domains 4)
- RRP1B (ribosomal RNA processing 1B)
- PATJ (PATJ crumbs cell polarity complex component)
- WNT7A (Wnt family member 7A)
- ARHGAP33 (Rho GTPase activating protein 33)
- HMGA2 (high mobility group AT-hook 2)
- GYG2 (glycogenin 2)
- GPR137 (G protein-coupled receptor 137)
- AOX1 (aldehyde oxidase 1)
- CEP72 (centrosomal protein 72)
- LHCGR (luteinizing hormone/choriogonadotropin receptor)
- TM4SF1 (transmembrane 4 L six family member 1)
- ALPG (alkaline phosphatase, germ cell)
- IL22RA1 (interleukin 22 receptor subunit alpha 1)
- LDAH (lipid droplet associated hydrolase)
- NPHP4 (nephrocystin 4)
- VAMP1 (vesicle associated membrane protein 1)
- ITCH (itchy E3 ubiquitin protein ligase)
- NPAS2 (neuronal PAS domain protein 2)
- NPTN (neuroplastin)
- FZR1 (fizzy and cell division cycle 20 related 1)
- CPD (carboxypeptidase D)
- TAF6 (TATA-box binding protein associated factor 6)
- PEBP1 (phosphatidylethanolamine binding protein 1)
- OAT (ornithine aminotransferase)
- NRIP3 (nuclear receptor interacting protein 3)
- COCH (cochlin)
- JUN (Jun proto-oncogene, AP-1 transcription factor subunit)
- HNRNPA3 (heterogeneous nuclear ribonucleoprotein A3)
- PARM1 (prostate androgen-regulated mucin-like protein 1)
- TANC2 (tetratricopeptide repeat, ankyrin repeat and coiled-coil containing 2)
- NRXN2 (neurexin 2)
- NPEPL1 (aminopeptidase like 1)
- CD80 (CD80 molecule)
- ACD (ACD shelterin complex subunit and telomerase recruitment factor)
- ZNF132 (zinc finger protein 132)
- UCP3 (uncoupling protein 3)

Down-regulated or lower (92):
ABCA2, ABHD2, ADH5, AMIGO2, AMZ2, AP1M2, APBB2, APOC4, ARHGAP25, ARIH2, ATF4, ATOX1, ATP2C1, B3GALT1, B4GALT7, BAD, BBX, BCL2L1, BCR, BNC2, BRCA2, BRD7, BTC, CACNA1I, CAMK1G,
CASP10, CBX1, CCL19, CD69, CD81, CDHR1, CEACAM5, CENPM, CENPS, CEP350, CHD3, CHIC2, CHRNG, CLN3, COL9A2, CREM, CUL9, CYP1A1, DCAF6, DMAC2, DNAJC2, DNASE1L1, DSP, DYNC2LI1, EIF5B,
ELF5, ELK4, EML3, ERLIN1, ESS2, EVA1B, FAM120A, FKBP4, GHITM, GNPDA1, GTF3A, HEBP1, HLF, HLTF, HPRT1, HSPH1, IGHM, IL13RA1, KIF14, LINC00472, LST1, MELK, MPC1, PLSCR3, PRKAR1B,
PSMD2, PSPH, PTPN6, RSRP1, SH3BP5, SQOR, STAT5B, TCERG1, USP14, ZNF586, ZNF783, ZNF79, ZNHIT2, ZNHIT6, ZSCAN12, ZSCAN16, ZYX

Gene list: CPC006 HCC15 6H-quinacrine dihydrochloride dihydrate-10.0
